Organism: Homo sapiens
Source: Enrichr library LINCS L1000 Chem Pert
Set type: genes differentially expressed after treatment with a drug or compound
Resource: https://clue.io/

Up-regulated or higher (76):
- ABAT (4-aminobutyrate aminotransferase)
- ADAM20 (ADAM metallopeptidase domain 20)
- ADCK2 (aarF domain containing kinase 2)
- AIF1 (allograft inflammatory factor 1)
- ARHGAP35 (Rho GTPase activating protein 35)
- ARID3B (AT-rich interaction domain 3B)
- ASIC2 (acid sensing ion channel subunit 2)
- ATF4 (activating transcription factor 4)
- ATP2B1 (ATPase plasma membrane Ca2+ transporting 1)
- ATP6V1F (ATPase H+ transporting V1 subunit F)
- AURKA (aurora kinase A)
- B4GALT1 (beta-1,4-galactosyltransferase 1)
- B4GALT7 (beta-1,4-galactosyltransferase 7)
- BAZ2A (bromodomain adjacent to zinc finger domain 2A)
- BRD3OS (BRD3 opposite strand)
- BTF3P11 (basic transcription factor 3 pseudogene 11)
- CASP1 (caspase 1)
- CDK10 (cyclin dependent kinase 10)
- CDK13 (cyclin dependent kinase 13)
- CHRD (chordin)
- CMAS (cytidine monophosphate N-acetylneuraminic acid synthetase)
- CMPK1 (cytidine/uridine monophosphate kinase 1)
- COCH (cochlin)
- COMT (catechol-O-methyltransferase)
- CPNE3 (copine 3)
- CYP2E1 (cytochrome P450 family 2 subfamily E member 1)
- CYP2R1 (cytochrome P450 family 2 subfamily R member 1)
- DOCK9 (dedicator of cytokinesis 9)
- DPT (dermatopontin)
- E2F3 (E2F transcription factor 3)
- ECEL1 (endothelin converting enzyme like 1)
- EHD1 (EH domain containing 1)
- EMC7 (ER membrane protein complex subunit 7)
- ETF1 (eukaryotic translation termination factor 1)
- EZH1 (enhancer of zeste 1 polycomb repressive complex 2 subunit)
- FMO2 (flavin containing dimethylaniline monoxygenase 2)
- FNDC4 (fibronectin type III domain containing 4)
- GORASP2 (golgi reassembly stacking protein 2)
- GPRASP3 (G protein-coupled receptor associated sorting protein family member 3)
- HBS1L (HBS1 like translational GTPase)
- HERC4 (HECT and RLD domain containing E3 ubiquitin protein ligase 4)
- KANSL2 (KAT8 regulatory NSL complex subunit 2)
- KCNJ1 (potassium inwardly rectifying channel subfamily J member 1)
- KCNJ12 (potassium inwardly rectifying channel subfamily J member 12)
- KCNMA1 (potassium calcium-activated channel subfamily M alpha 1)
- KNL1 (kinetochore scaffold 1)
- LHFPL6 (LHFPL tetraspan subfamily member 6)
- LPGAT1 (lysophosphatidylglycerol acyltransferase 1)
- MAP1A (microtubule associated protein 1A)
- MARS1 (methionyl-tRNA synthetase 1)
- MBTPS1 (membrane bound transcription factor peptidase, site 1)
- NABP1 (nucleic acid binding protein 1)
- NR0B1 (nuclear receptor subfamily 0 group B member 1)
- NR3C1 (nuclear receptor subfamily 3 group C member 1)
- NRTN (neurturin)
- PHKB (phosphorylase kinase regulatory subunit beta)
- POLR1HASP (POLR1H antisense, pseudogene)
- PPIL2 (peptidylprolyl isomerase like 2)
- PREPL (prolyl endopeptidase like)
- RACK1 (receptor for activated C kinase 1)
- TMEM267 (transmembrane protein 267)
- TOX4 (TOX high mobility group box family member 4)
- ZNF329 (zinc finger protein 329)
- ZNF821 (zinc finger protein 821)
- ZNF839 (zinc finger protein 839)
- ZNF84 (zinc finger protein 84)
- ZNF93 (zinc finger protein 93)
- ZNHIT1 (zinc finger HIT-type containing 1)
- ZNRF4 (zinc and ring finger 4)
- ZP2 (zona pellucida glycoprotein 2)
- ZPBP (zona pellucida binding protein)
- ZRSR2 (zinc finger CCCH-type, RNA binding motif and serine/arginine rich 2)
- ZSCAN12 (zinc finger and SCAN domain containing 12)
- ZSCAN16 (zinc finger and SCAN domain containing 16)
- ZYX (zyxin)
- ZZEF1 (zinc finger ZZ-type and EF-hand domain containing 1)

Down-regulated or lower (26):
KIAA0319L CTNNAL1 FDFT1 TBPL1 ECPAS RUVBL1 HSPH1 COL4A3 AMDHD2 TXNRD1 ADM UBE3C DHDDS CBL CACNB1 PPWD1 TMEM230 HGD GMPPA CEND1 DDR1 FSD1 CEP83 HDGFL3 STK38
LHX1

Set: CPC005 A375 6H-etazolate hydrochloride-10.0
